Up-regulated Genes Overlapping Between PRC2 KO At 6 Mon And HD Human Patients PMID27526204
Mus musculus, Enrichr library HDSigDB Mouse 2021

Study: PMID:27526204
Set type: gene signatures collected for Huntington's disease research
Resource: https://www.hdinhd.org/

Genes (39):
- Hoxd13 (homeobox D13)
- Hoxa7 (homeobox A7)
- Cdc50b (cell division cycle 50 P4-ATPase accessory subunit B)
- Pou4f1 (POU domain, class 4, transcription factor 1)
- Twist1 (twist basic helix-loop-helix transcription factor 1)
- Hoxd8 (homeobox D8)
- Pou4f2 (POU domain, class 4, transcription factor 2)
- Sfrp2 (secreted frizzled-related protein 2)
- Hoxd9 (homeobox D9)
- Slco4a1 (solute carrier organic anion transporter family, member 4a1)
- Six2 (sine oculis-related homeobox 2)
- Hoxa9 (homeobox A9)
- Hoxa10 (homeobox A10)
- Pitx2 (paired-like homeodomain transcription factor 2)
- Cybrd1 (cytochrome b reductase 1)
- Hoxd11 (homeobox D11)
- Tfap2c (transcription factor AP-2, gamma)
- S100a9 (S100 calcium binding protein A9 (calgranulin B))
- Hoxa5 (homeobox A5)
- Six1 (sine oculis-related homeobox 1)
- Hoxb5 (homeobox B5)
- Foxd2 (forkhead box D2)
- Mnx1 (motor neuron and pancreas homeobox 1)
- Hand2 (heart and neural crest derivatives expressed 2)
- Pitx1 (paired-like homeodomain transcription factor 1)
- Pygl (liver glycogen phosphorylase)
- Hoxc8 (homeobox C8)
- Hoxd10 (homeobox D10)
- Zic2 (zinc finger protein of the cerebellum 2)
- Foxa1 (forkhead box A1)
- Lmx1b (LIM homeobox transcription factor 1 beta)
- Six6 (sine oculis-related homeobox 6)
- Tlx1 (T cell leukemia, homeobox 1)
- Dsp (desmoplakin)
- Hoxc10 (homeobox C10)
- Shox2 (SHOX homeobox 2)
- Nkx2-5 (NK2 homeobox 5)
- S100a10 (S100 calcium binding protein A10 (calpactin))
- Lhx1 (LIM homeobox protein 1)
